Organism: Homo sapiens
Source: Enrichr library LINCS L1000 Chem Pert
Set type: genes differentially expressed after treatment with a drug or compound
Resource: https://clue.io/

Up-regulated or higher (37):
- BCAM (basal cell adhesion molecule (Lutheran blood group))
- FKBP1B (FKBP prolyl isomerase 1B)
- BASP1 (brain abundant membrane attached signal protein 1)
- IRF4 (interferon regulatory factor 4)
- CFB (complement factor B)
- MAN1A1 (mannosidase alpha class 1A member 1)
- JADE2 (jade family PHD finger 2)
- AMACR (alpha-methylacyl-CoA racemase)
- OBSL1 (obscurin like cytoskeletal adaptor 1)
- CST3 (cystatin C)
- SFRP4 (secreted frizzled related protein 4)
- C6orf62 (chromosome 6 open reading frame 62)
- LGALS3BP (galectin 3 binding protein)
- CCN2 (cellular communication network factor 2)
- DUSP4 (dual specificity phosphatase 4)
- CHI3L1 (chitinase 3 like 1)
- TSPAN1 (tetraspanin 1)
- COMP (cartilage oligomeric matrix protein)
- SPON1 (spondin 1)
- CD74 (CD74 molecule)
- CD9 (CD9 molecule)
- KCNMA1 (potassium calcium-activated channel subfamily M alpha 1)
- WT1 (WT1 transcription factor)
- SORBS3 (sorbin and SH3 domain containing 3)
- ERBB3 (erb-b2 receptor tyrosine kinase 3)
- SERPINE2 (serpin family E member 2)
- CREBL2 (cAMP responsive element binding protein like 2)
- TIMP3 (TIMP metallopeptidase inhibitor 3)
- CST7 (cystatin F)
- BCAS1 (brain enriched myelin associated protein 1)
- BHLHE41 (basic helix-loop-helix family member e41)
- PTN (pleiotrophin)
- RASSF2 (Ras association domain family member 2)
- TGFB1I1 (transforming growth factor beta 1 induced transcript 1)
- GPR183 (G protein-coupled receptor 183)
- GPM6A (glycoprotein M6A)
- SLC44A4 (solute carrier family 44 member 4)

Down-regulated or lower (52):
TOP2A, EBP, CKS1B, CDC20, UBE2C, AKR1B10, GGH, CDC25B, RRM2, U2AF1, MCM6, CKS2, RANBP1, SNAP25, RFC2, HMGB2, PRC1, TIMELESS, CENPU, ZWINT, GTSE1, KIF20A, SPINK1, ATAD2, TPX2,
PLK1, LMNB1, TYMS, CXCL14, GINS2, UBE2S, MKI67, BIRC5, MCM4, CDC45, MELK, HMMR, TRIP13, PTTG1, CDK1, RNASEH2A, CHEK2, NUSAP1, LSM4, ANP32A, PCLAF, AKR1C3, TACC3, GINS1, ASPH,
HMGB1, CDKN3

Set: LJP006 LNCAP 24H-ZSTK-474-1.11
